# CRCGN008_HEPG2_24H:D07

Organism: Homo sapiens
Source: Harmonizome dataset Carcinogenome Chemical Perturbation Carcinogenicity Signatures
Set type: small molecule perturbation
Association: gene-small molecule perturbation associations by differential expression of gene following small molecule perturbation
Measurement: gene expression by L1000 assay

2-ethyl-2-hexenal 39.6 um perturbation at 24 h in HEPG2 (Carcinogenome)

Increased expression (23):
- HLA-DMA (major histocompatibility complex, class II, DM alpha)
- HERC6 (HECT and RLD domain containing E3 ubiquitin protein ligase family member 6)
- NUDT9 (nudix hydrolase 9)
- UBQLN2 (ubiquilin 2)
- INPP4B (inositol polyphosphate-4-phosphatase type II B)
- NOSIP (nitric oxide synthase interacting protein)
- CHMP6 (charged multivesicular body protein 6)
- GPATCH8 (G-patch domain containing 8)
- CYCS (cytochrome c, somatic)
- XPNPEP1 (X-prolyl aminopeptidase 1)
- PTK2 (protein tyrosine kinase 2)
- GNA15 (G protein subunit alpha 15)
- ZNF589 (zinc finger protein 589)
- EVL (Enah/Vasp-like)
- SOCS2 (suppressor of cytokine signaling 2)
- UGGT1 (UDP-glucose glycoprotein glucosyltransferase 1)
- RPL37 (ribosomal protein L37)
- HOOK2 (hook microtubule tethering protein 2)
- TBP (TATA-box binding protein)
- EPHA3 (EPH receptor A3)
- YTHDF1 (YTH N6-methyladenosine RNA binding protein F1)
- RPL34 (ribosomal protein L34)
- AXIN1 (axin 1)

Decreased expression (18):
- DHRS7 (dehydrogenase/reductase 7)
- PCNA (proliferating cell nuclear antigen)
- LDHD (lactate dehydrogenase D)
- DNM1L (dynamin 1L)
- TNFRSF21 (TNF receptor superfamily member 21)
- FGFR4 (fibroblast growth factor receptor 4)
- PRPF4 (pre-mRNA splicing tri-snRNP complex factor PRPF4)
- CASP7 (caspase 7)
- ATP6V1D (ATPase H+ transporting V1 subunit D)
- RNF167 (ring finger protein 167)
- CRK (CRK proto-oncogene, adaptor protein)
- ACLY (ATP citrate lyase)
- ALDH1A1 (aldehyde dehydrogenase 1 family member A1)
- CCNB1 (cyclin B1)
- TICAM1 (TIR domain containing adaptor molecule 1)
- SYNPO2 (synaptopodin 2)
- AZGP1 (alpha-2-glycoprotein 1, zinc-binding)
- ADGRB2 (adhesion G protein-coupled receptor B2)
